Organism: Homo sapiens
Source: Harmonizome dataset CMAP Signatures of Differentially Expressed Genes for Small Molecules
Set type: small molecule perturbation
Association: gene-small molecule associations by differential expression of gene following small molecule perturbation
Measurement: gene expression by microarray

Increased expression (99):
CD83 PDE9A LARP6 BTN2A2 SFTPB LDB1 GPRC5B VPS37A LYST SERPINB9 CRLF1 TTC33 MAPT DBN1 SFXN3 JAG2 ZDHHC14 ETV5 PRICKLE3 KCNS3 SCAI MATCAP2 CSPG5 FYN BCORL1
GPR153 FBXL2 SOBP CLCN5 DIXDC1 CYLC1 SYT17 ASAP3 PCDHB6 CHST7 ULBP2 EFNB3 RAB29 CCDC28B MLLT11 MAST3 REEP1 MTSS1 ZCCHC24 PRPH EGFR GLRX DPYSL4 KIF5C AGFG2
STXBP1 DNAJC28 KIF1A PDE4DIP RIMS3 GYG2 RASSF2 GJB3 CBX7 ACVR1B PIK3CD S100A8 MMD ARMCX2 SUGP1 IL4R USP48 ST3GAL5 SCAPER ZNF862 ZNF204P NUDCD3 SMCO4 FAM184A KCNH2
SDC2 DNAJC12 WHRN VGF ZFTRAF1 KYAT1 CTSV MAP1B SCN1B TUBA3C AHNAK2 CA11 FHL1 TTC9 ZNF821 MICAL1 EFNA3 BEX4 TESC ACTG2 ADAM19 FSCN1 SH2B2 ATF7

Decreased expression (99):
- ACYP2 (acylphosphatase 2)
- AEN (apoptosis enhancing nuclease)
- AP5S1 (adaptor related protein complex 5 subunit sigma 1)
- BAP1 (BRCA1 associated deubiquitinase 1)
- BFSP1 (beaded filament structural protein 1)
- BRD9 (bromodomain containing 9)
- CASD1 (CAS1 domain sialic acid O acetyltransferase 1)
- CEBPA (CCAAT enhancer binding protein alpha)
- CEMIP2 (cell migration inducing hyaluronidase 2)
- CLPB (ClpB family mitochondrial disaggregase)
- CPSF7 (cleavage and polyadenylation specific factor 7)
- DAPP1 (dual adaptor of phosphotyrosine and 3-phosphoinositides 1)
- DHX35 (DEAH-box helicase 35)
- DNAL4 (dynein axonemal light chain 4)
- DTWD1 (DTW motif tRNA-uridine aminocarboxypropyltransferase 1)
- ELMO3 (engulfment and cell motility 3)
- EMD (emerin)
- ERMAP (erythroblast membrane associated protein (Scianna blood group))
- FAAH (fatty acid amide hydrolase)
- FAM30A (family with sequence similarity 30 member A)
- FOSL1 (FOS like 1, AP-1 transcription factor subunit)
- FOXRED2 (FAD dependent oxidoreductase domain containing 2)
- GDAP1 (ganglioside induced differentiation associated protein 1)
- GPR87 (G protein-coupled receptor 87)
- GRWD1 (glutamate rich WD repeat containing 1)
- GTF2I (general transcription factor IIi)
- GTF3C5 (general transcription factor IIIC subunit 5)
- GTPBP8 (GTP binding protein 8)
- HYAL2 (hyaluronidase 2)
- ING3 (inhibitor of growth family member 3)
- IRF7 (interferon regulatory factor 7)
- KAT2B (lysine acetyltransferase 2B)
- KBTBD4 (kelch repeat and BTB domain containing 4)
- KCNJ3 (potassium inwardly rectifying channel subfamily J member 3)
- KLF3 (KLF transcription factor 3)
- LANCL2 (LanC like glutathione S-transferase 2)
- LINC00339 (long independently transcribed non-coding RNA 339)
- LOC257152
- LRRC61 (leucine rich repeat containing 61)
- LRRC8E (leucine rich repeat containing 8 VRAC subunit E)
- LY6G5C (lymphocyte antigen 6 family member G5C)
- LZTFL1 (leucine zipper transcription factor like 1)
- MAGEF1 (MAGE family member F1)
- MAP3K1 (mitogen-activated protein kinase kinase kinase 1)
- MAP3K2 (mitogen-activated protein kinase kinase kinase 2)
- MAP3K20 (mitogen-activated protein kinase kinase kinase 20)
- MAP3K6 (mitogen-activated protein kinase kinase kinase 6)
- MCM9 (minichromosome maintenance 9 homologous recombination repair factor)
- MDM4 (MDM4 regulator of p53)
- MED15 (mediator complex subunit 15)
- MORC3 (MORC family CW-type zinc finger 3)
- MPDU1 (mannose-P-dolichol utilization defect 1)
- MRNIP (MRN complex interacting protein)
- MSRA (methionine sulfoxide reductase A)
- MTG1 (mitochondrial ribosome associated GTPase 1)
- MYLIP (myosin regulatory light chain interacting protein)
- NABP2 (nucleic acid binding protein 2)
- NSMAF (neutral sphingomyelinase activation associated factor)
- PAQR6 (progestin and adipoQ receptor family member 6)
- PC (pyruvate carboxylase)
- PCNT (pericentrin)
- PEX26 (peroxisomal biogenesis factor 26)
- PLEKHM2 (pleckstrin homology and RUN domain containing M2)
- POLR1G (RNA polymerase I subunit G)
- PSME3IP1 (proteasome activator subunit 3 interacting protein 1)
- RABGGTA (Rab geranylgeranyltransferase subunit alpha)
- RAC3 (Rac family small GTPase 3)
- RBM14 (RNA binding motif protein 14)
- REEP4 (receptor accessory protein 4)
- RIPK1 (receptor interacting serine/threonine kinase 1)
- RNF31 (ring finger protein 31)
- RPAP1 (RNA polymerase II associated protein 1)
- RPAP2 (RNA polymerase II associated protein 2)
- SARS2 (seryl-tRNA synthetase 2, mitochondrial)
- SECISBP2 (SECIS binding protein 2)
- SLC25A40 (solute carrier family 25 member 40)
- SLC35H1 (solute carrier family 35 member H1)
- SLC41A3 (solute carrier family 41 member 3)
- SPIDR (scaffold protein involved in DNA repair)
- TCTN1 (tectonic family member 1)
- TGFB3 (transforming growth factor beta 3)
- THAP1 (THAP domain containing 1)
- THBS3 (thrombospondin 3)
- THG1L (tRNA-histidine guanylyltransferase 1 like)
- TMA16 (translation machinery associated 16 homolog)
- TPTE (transmembrane phosphatase with tensin homology)
- TSPAN1 (tetraspanin 1)
- TSSC4 (tumor suppressing subtransferable candidate 4)
- UBTF (upstream binding transcription factor)
- UBXN8 (UBX domain protein 8)
- VEGFC (vascular endothelial growth factor C)
- WARS2 (tryptophanyl tRNA synthetase 2, mitochondrial)
- WDR4 (WDR4 tRNA N7-guanosine methyltransferase non-catalytic subunit)
- XKR8 (XK related 8)
- YJU2 (YJU2 splicing factor homolog)
- ZBTB3 (zinc finger and BTB domain containing 3)
- ZCCHC2 (zinc finger CCHC-type containing 2)
- ZNF280D (zinc finger protein 280D)
- ZNF668 (zinc finger protein 668)

Gene set: valproic acid-989
